# Hdac Result Alteration Bodies GSE159620 3

Organism: Homo sapiens
Source: Enrichr library RNAseq Automatic GEO Signatures Human
Set type: genes differentially expressed between conditions of a GEO RNA-seq study

Up-regulated or higher (250):
PLEKHM1P1, ZER1, ZMIZ2, WDR27, TXNDC16, ZCCHC24, APAF1, ZNF791, TRAK2, CALM1, ATP6V0A1, HSPA8, PPP1R10, NPC1, UBR4, CSRNP2, LUZP1, STAT3, KDM4B, PNPLA2, USP53, KLHL15, FAM53C, PLA2G15, GDAP2,
AC011043.1, PTPN1, PDPK1, SH3GLB2, CTR9, NEU1, NXF1, ATOSA, SESN3, PLEKHA8, OGA, RASSF4, ARL6IP1, LTA4H, MIGA2, KLHL28, ELMO2, TTBK2, DOP1A, PCYOX1, GOLGB1, SESN2, PCDH9, ACAD8, CPEB4,
CEP164, NOP9, KCTD21, HEATR5A, NBPF1, MKNK2, MKNK1, CCSER2, MYH15, MRNIP, NFAT5, RABL2A, SRGAP2B, RAB11FIP1, ZFP41, FHIP1B, HIF1AN, H3-3B, IDI1, SPTAN1, USP49, CYB5R1, STX12, RSRP1, STX5,
FBXW7, ARIH1, HERC1, ANKRD42, HERPUD1, TM2D2, AHR, ZNF280C, CCDC200, ARID3B, HECTD4, TPRG1L, TBC1D20, CCNYL1, MTHFR, SCUBE3, MCL1, PPP1R15B, FANCM, GOLM2, NR6A1, MFSD12, CEP104, UBAP1L, SRGAP2,
DNAJB6, PLXNA3, CYLD, ZNF445, ARL13B, PHF20L1, CDCA2, WDR91, NCKAP5L, ZFYVE16, RBM4B, POLB, JPT1, CHKA, MAP3K3, RTF1, TYW1B, GTF2B, NAGK, IFRD1, AGFG2, MAP2K3, B3GNT2, JUN, GSDMB,
H1-3, SAP130, THEMIS2, MIDN, LSS, CLSPN, SYVN1, TENT4B, DYNLL1, PLEKHO2, STARD9, TRIM52, WDR19, EIF4EBP2, CDC42EP3, FARP2, H1-10, ATG2A, EXOC8, GZF1, USP38, MED26, VAMP1, USB1, PDLIM7,
PIK3C2A, SPRING1, ZSWIM8, ZNF654, HAUS3, SENP5, TOM1L2, BTG1, MICALL2, ATG4B, FBXO33, SIK2, RBBP5, STX3, TMOD2, DNHD1, PHKG2, STK40, KLHL24, HYCC2, PGM3, PHLPP2, ATRIP, STAT2, RBM4,
IRGQ, KCTD5, PREPL, CHCHD7, BNIP3L, MAP1A, DGKQ, CEP68, KBTBD8, TOR1AIP2, LTB4R, GBGT1, OSBPL7, IDH1, SLC25A44, ITPR1, PAG1, HYCC1, BCORL1, PLEKHM1, ATP6V1A, SPATA31G1, GDF11, KIDINS220, RAP2A,
PPFIA1, IFFO2, SUFU, PGM2L1, DNAJB1, GTF3C1, AC240274.1, SCRG1, TXNIP, TUFT1, SAT1, STX7, FGFR1OP2, MXD1, VPS53, TSGA10, GNAI3, GCDH, ZNF324, HK1, AACS, SPAG9, RABGAP1, SPTY2D1, SLC38A12,
PI4K2A, ARID4A, VCL, CRY2, GOLGA2P7, TMEM184B, DYRK3, SYNJ1, PER1, UNC45A, HEXIM1, RIC1, HSPA1B, ZSWIM6, IER5, GSKIP, EPG5, DNAJB5, TUBB4B, WDR26, SECISBP2L, WDR47, DYNLL2, UNC119, IL18BP

Down-regulated or lower (250):
ACIN1, ACSM3, ADAT2, ADNP, AEN, AHRR, AKAP8, ANKRD13D, ARHGEF2, ARID1A, ARID1B, ARID2, ARL4C, ASH1L, ASXL1, B3GNT7, BCL2, BCL7A, BCLAF1, BCOR, BLTP3A, BPTF, BRD1, BRIX1, BUB1B,
C16orf54, CAD, CARD9, CCDC137, CCNT2, CD84, CEBPE, CEBPG, CERKL, CLK4, CNR2, CNTRL, COA7, COIL, COLGALT2, CORO1B, CORO2A, CTB-133G6.1, CTCF, CTPS1, CWC22, CXCR4, DCTN4, DDX17, DDX6,
DHX15, DICER1, DIDO1, DOK3, DYRK1A, E2F2, E2F8, ENOSF1, EP300, EPC1, EPC2, ERLIN1, EWSR1, FAM53B, FAM78A, FAN1, FNDC3B, FUT4, FYCO1, GAPT, GATA2, GEMIN4, GFI1, GMEB1, GMEB2,
GPR183, GPR85, GRAMD1B, GSE1, HECTD1, HPDL, HSH2D, IGF2BP1, IKZF1, IKZF2, IKZF3, ILF3, INO80, INO80D, IRF2BP2, ITGA4, ITGAL, ITPKB, ITPRID2, IWS1, JADE1, JADE2, JRK, KANK1, KANSL1,
KBTBD11, KCNH2, KEAP1, KMT5B, LAIR1, LEO1, LIG3, LMO2, LPO, LRP8, LYL1, MBP, MCM5, MCPH1, MDM2, MDM4, MEX3C, MGA, MGAT3, MIDEAS, MMS22L, MOB3A, MSL1, MSL2, MTPAP,
MYB, MYC, MYO1G, NAA25, NCR3LG1, NELFCD, NFE2L2, NFIC, NHLRC2, NR2F2, NRDE2, NRROS, NSD1, NSD2, NUP153, NUP205, NUP50, OTUD4, P2RY2, P2RY8, PARP8, PATZ1, PEX26, PHF14, PHIP,
PLK4, PLXND1, POGK, POGZ, PPAN, PPARGC1B, PPIF, PPRC1, PRAM1, PRDM15, PRMT3, PTBP2, PTGR3, PTPN6, PTPN7, PUM2, PXK, QSER1, RASSF1, RASSF2, RBM26, RBM39, RGS19, RIF1, RLIM,
RNF44, RP11-1070B7.3, RREB1, RUNX1, RUNX2, S1PR4, SCAF8, SENP6, SETDB1, SFMBT1, SHPRH, SINHCAF, SLC17A9, SLC19A1, SLC20A1, SLC29A2, SLC38A2, SLC43A3, SLC7A1, SLC7A11, SMARCAD1, SP3, SREK1, SRSF4, STAMBPL1,
STXBP5, SYNCRIP, TCERG1, TENT5A, TET2, TET3, TFAP4, TGFBRAP1, TGIF1, TLK1, TLR4, TMPO, TNFRSF1A, TNFRSF8, TNRC18, TOPBP1, TRIB1, TRIB3, TRIM27, TRPM2, TTI1, TUBGCP3, UBTF, UNK, USP24,
UTP25, WASH5P, WDR43, WEE1, WT1, XPO1, ZBTB16, ZBTB7B, ZC3H7A, ZCCHC3, ZCCHC8, ZEB2, ZFP36L2, ZFP91, ZFX, ZMYND8, ZNF146, ZNF24, ZNF33A, ZNF37A, ZNF507, ZNF518A, ZNF644, ZNF8, ZZZ3

Study: GSE159620
